# GAK knockdown 96h A375

Organism: Homo sapiens
Source: Enrichr library L1000 Kinase and GPCR Perturbations
Set type: genes differentially expressed after knockdown, knockout, mutation or overexpression of the named gene
Resource: https://clue.io/

Up-regulated or higher (300):
MED14 DDX52 TRPC4 RAD51B OR3A1 ADAMTS12 CDK9 KCNA4 ERC2-IT1 IST1 PCDHGB5 AHI1 CCDC30 LAT2 ATP2B3 EFCAB6 FBXO42 USP22 PPBPP2 NOP14-AS1 TMPRSS15 ROBO4 ZNF3 LARGE1 FZD9
N4BP2L2-IT2 FRAS1 CCR8 RPS2P45 ZNF205-AS1 SLC12A4 LOC646934 CDADC1 PRKCQ ZNF287 RUNX2 GML KIF26B ACSL6 MTNR1A IFNA2 TRIM52 LINC01711 BBLN SLC5A4 NCOA3 OR6A2 RPS6KA6 SH3TC2 SPAG11B
DLK2 N4BP1 PLCG2 OSGIN2 CHRNA10 FMO6P KIR2DS2 RAB11FIP3 SSH1 CEP104 GRIN2C DMWD ADPRH TRMT44 C3orf36 FGF23 WFS1 CMKLR1 ADAMTS6 B3GALT5 LCAT DNASE1L1 MEGF8 MAGEL2 GCGR
N4BP3 ITSN1 LCOR LOC100287483 TMEM74B GP6 CCT8L2 RAB2A PLOD3 RHBDD3 MAL CNNM2 SMIM2 KRTAP1-1 FSTL4 MYO1A CTIF PMFBP1 MAPK11 CADPS ACOT11 SDHB FAT1 LILRB1 CYLC1
OR1A2 PRND FAM215A CASP5 GPATCH4 MTHFD2 KDSR UNC5B DNASE1 BAIAP2L2 STIMATE SLC24A1 GFOD2 FETUB CIB2 C22orf46P ATP10B TNR BICDL1 KRT36 MYH15 TMEM8B MTNR1B MPL BCAP29
SP4 GPR75 USP9X PCDHGA1 SOCS1 KIAA0040 KNL1 GP5 BACH1 GARNL3 SH3BP2 GPR50 ZNF695 CRYGB KIAA0509 GNRHR TSPAN2 TEX12 IFNA10 RBMY2FP LOC100131510 PIK3CG DAPK2 SPPL2B MROH9
ATP2C2 DSCR4 MEOX2 CEP250 MAPK8IP3 MC2R SLC25A30 HNF4A EPM2A STK17A KRT84 CTAGE1 PLA2R1 ASIC3 TAAR5 NEIL1 CACYBP FOXD2 ARIH1 ADGRG3 PPFIA4 C5AR2 ZNF507 NPDC1 CYTH1
CHAT TCL6 RNLS ZNF764 NENF P2RX3 ZNRF4 IGSF9B GCNT4 ZNF236 FAM76A RXRG GFM1 TBX1 SGCD IKZF2 BTBD18 HS3ST3B1 SLC25A4 SLC22A14 PRDM9 PPIA CD80 PTPN18 KIR3DL1
PCSK6 FBXO41 NAG18 PPM1F PARD6A YIPF6 ZNF586 RAB40A ZNF221 OR2F2 MGC2889 IDUA HESX1 CNTNAP3B PCDHGA11 TAS2R13 KCNC4 ADRA1A PRELID3A SLC68A1 PHLPP2 MAGEB4 PIDD1 HIF3A SPRY4
PIGQ GRM6 IL17B ALAS1 USP29 DOCK6 SIGLEC8 GABARAPL3 OVOL1 RAC2 SMR3B PPFIA3 MSH4 IFNA1 SLC2A4 RAVER2 LINC03124 CSF3 SCN10A NPFF DHDDS ZKSCAN5 PSORS1C1 DNAJC4 BTK
TCF3 UBN1 MBD2 HTR1D NPHS1 SPI1 GUCY2C RASA1 LINC00339 OR2H1 LRRC14 AGRP GABRA4 CIITA S100A13 ELK4 CYP2U1 KLHL25 TRAK1 NSUN7 IRGC KREMEN2 FCGR1A ZNF460 PAPOLB
TIAM2 PACS1 CIAO3 BMP8B TAS2R14 NT5M GPRASP3 RNF17 TNKS LOC92249 SLC6A16 ARHGEF4 CWC25 RNF185 CPLANE2 NOX1 GLI2 DKFZP434C153 SLC6A20 AFF2 RASGRF1 PIP5K1B DOP1A ASCL2 STUB1

Down-regulated or lower (300):
GDAP1L1, FOXN1, FGF18, SP1, NMT1, CLCN4, MOCS3, MSTN, MGAT5, GABRD, KRTAP1-3, FGF6, IPO9, GABRG3, GATB, RPL41, KIAA0408, DHX8, NACA, ZCCHC4, REG1CP, NTN1, NOL6, KRT38, ATP12A,
PPP6R3, RPS10, RPL32, PGAM1, GCNT2, PLSCR1, RPS18, GABRA3, CAPZB, NEUROG1, MATCAP2, TACR1, CRYGC, RPLP1, BRD9, ARR3, PBX2, CYP2A13, ADAM30, TBX6, PTGER1, LINC01565, SQSTM1, SNX6, KCNA6,
DUSP26, MRPS34, RPL21, CCZ1, LUC7L2, DHX57, SLC14A2, RRN3P1, HDAC6, EGOT, USP46, JRK, ZNF335, TIAL1, TNNI3K, PPAT, SEC22A, ZP2, NEUROG3, EEF1G, CASR, ACSM1, MRPL48, BORCS8, SLC6A12,
TUB, PCDHA5, FARS2, PYGL, CSF1, AVPR2, LPAL2, RPS29, SLC13A3, OR1F1, SNCA, RPS15A, MUSK, FOXL1, PPARD, SOX14, UNC93A, CST8, DUSP21, POLG, H4C1, PSMD5, RING1, RHEB, PCYT1B,
CASC3, POP4, MAGEC3, AHCYL1, DENND4B, OR10C1, PLCB2, C11orf21, HNRNPC, H2AC15, TUBGCP2, LSM4, SOCS7, AVPR1A, TCP10L3, RXRB, PLEKHH3, UBR4, ACLY, ATAT1, RPL12, NRL, NF2, ACTG1, TNK1,
NLE1, FGF8, RBBP9, RPLP0, PDE11A, TNXB, GPN1, EFNA2, CD33, IL36R, GNAT1, MAPKAPK5-AS1, CABP5, CLOCK, HTR7P1, GRIP1, NUP205, LAMA1, DAB1, CDX4, TEX41, SLC49A3, FOXP3, PCNA, WNT6,
H3C3, SLC13A4, LMO1, ANXA2P1, LIM2, SNRNP200, ZC3H7B, FBXL8, SMUG1, TRIM3, ABCA7, GCDH, PAK6, KRT83, TRPC7, RPS24, PITX3, CA14, MED31, OR3A2, CLCF1, EIF4G2, APAF1, RPL5, ONECUT1,
ZSCAN12, RPL23A, ST8SIA3, BUB1, POLR2B, CPNE6, AMELY, ZBTB22, PPP2R1B, RPL7, HSPA8, PMS2P4, CYP2F1, RASSF8, ALDOAP2, CSF2, PYGO1, GNPDA1, SHMT1, RPL19, GLRA2, ZNF613, TRIM17, CTNNA3, POLDIP3,
VIPR2, WNT1, HDAC3, RPL27, CLDN9, H2BC14, GATA2, EXOC1, AHNAK, GPR32, EHMT2, DGCR2, OR1D2, RPS3A, OBSCN, SPART, NKX6-1, PFDN1, KIR3DX1, LPAR4, GAPDH, CDKL5, RABL6, TMEM238L, GABRR2,
PPIL2, HOXA2, RNF8, RPS14, SLC11A2, CLTA, LOC100131298, ZFR2, XYLB, RPS27, TFIP11, ARHGAP1, NPAT, SOX2, TBR1, RPL13A, LOC730227, FKBPL, TRIM27, RNF2, MBL1P, PDIA2, KRT37, CHERP, CACNA2D1,
EHMT1, SEC14L3, RPS13, CCDC28B, RDH8, OTUD7B, FAM120A, DPYSL4, RPS4X, ANP32CP, SLC9A3, GNAO1, CDK5RAP2, LIMK1, TBX5, IGHA1, PRKAA2, KLF12, FRMD1, NUP88, HOXA6, UCP3, POLR3F, ZNF253, FAM182B,
PRDM13, ANXA2P3, SNRPC, STK38, RGR, DLX4, RPL36A, RBMS2, PCDHB1, PPP2R2D, KLK14, NUP54, TECTA, CACTIN, NACA2, RPA1, HOXD12, DTNB, USH2A, SLC4A5, RAB3D, CYREN, PRMT8, IL3, DCLK2
